Encoded Fret Biosensor Epac1-Pln GSE65651 1
Mus musculus, Enrichr library RNAseq Automatic GEO Signatures Mouse

Study: GSE65651
Set type: genes differentially expressed between conditions of a GEO RNA-seq study

Up-regulated or higher (250):
Dhrsx, Armcx3, Cdh22, Gpat4, Tmem214, Dusp18, Syt12, Tm2d2, Clu, Cd24a, Atp6v0b, Zhx2, Tsc22d3, Gde1, Ryk, Nfil3, Mpdz, Ptpn11, Rapgef1, Gm45234, Mfap3l, Tmem131, 1700025G04Rik, Ano10, Ca14,
Ubxn8, Pgap6, Maged1, Shank1, Dhrs7c, Cdk10, Ccdc107, Pon2, Mark1, Creb3, Tmem37, Tmem63a, Rapgef3, Srl, Amigo1, Tm9sf1, Ttc13, GM9747, Cyb5r1, P4ha1, Ahsa1, Lamb2, Emc7, Atf6, Atp2b1,
Gm14443, Mfsd6, Cd44, Grina, Ephx1, Astn2, Pnpla3, Clcc1, Tmed2, Cct3, Rnaset2b, Aars1, Unc45b, Clptm1, Dmpk, Pak5, Acsl6, Reep5, Cacna2d3, Igsf1, Sgca, Ctsd, Slc3a2, Zp2, Tbc1d22b,
Erlec1, Zfp248, Amfr, Gphr, Ttc17, Mtss2, Emc10, Slc27a4, Atrnl1, Arhgef5, Lama5, Emc3, Fosb, Mia3, Atp6v0a2, Sh3bp4, Unc13b, P3h2, Atp1a2, Dnajc1, Hsph1, Sord, Rasl10b, Gm43302, Slc35g2,
Spop, Ctns, Enah, Dnaja4, Ddrgk1, Rbm38, Rarb, Spock2, Zfp827, Cfap61, Hsp90aa1, Prkcq, Ahsa2, Asb11, Zdhhc5, Cry2, Erp44, P4ha2, Tlcd4, Mknk2, Serpinh1, Cyp2u1, Axin2, Bcam, Dolpp1,
Abhd16a, Mlec, Arhgef6, St7, Gm14735, Tecrl, Slc16a7, Tmem35a, Ptprk, Tex264, Entpd4, Cd47, Gm28362, 2610028H24Rik, Nudt4, Agpat1, Megf8, Slco5a1, Apba1, Slco3a1, Tbl2, Bend4, Xirp2, Yipf5, Stip1,
Prkcsh, Wfs1, Castor2, Tmco1, Kcnq5, Pmepa1, Zw10, Gpx1, Otud3, Slc18b1, Kcnb1, Wdr55, Slc39a7, Kcnc1, Scap, Hhatl, Klre1, Eif2ak1, Dgcr6, Supt5, Tpp1, Snx19, Gpx8, Ncln, Dnajc14,
2310002L09Rik, Slitrk4, Gpr108, Scamp3, Kiz, Gbp6, Atp9a, Syngr1, Aup1, Tspan31, Tmprss13, Cars1, Cln5, Lman2l, Cuedc1, Adam22, Cntn3, Slc35h1, Rusc2, Cds2, Agt, Pigx, Ergic3, 4930453N24Rik, Cenpf,
Fam81a, Kcnq1, Rp1, Tmcc3, Pdlim3, Cyfip2, Zdhhc16, Tmem47, Sidt2, Trak2, Sulf1, Maco1, Patl1, Snrpn, Ppfia1, Pzp2, Calu, Rnaseh2b, Zdhhc9, Usp47, Chd3, Auts2, Tmem132a, Cbfa2t3, Cacna1g,
Snai3, Slc9a4, Cyp2b10, Dusp26, Klhl34, Pdk3, Armcx4, Mrip-ps, Rnf103, Popdc1, Popdc3, Rabl6, Slc35e1, Vopp1, Fnip2, Homer2, Mydgf, Plod1, St3gal5, Spsb1, Cyba, Atp6v0a1, Arxes2, Mrto4-ps2, Wbp1l

Down-regulated or lower (250):
Sft2d1rt, Emilin2, Pex7, Adarb2, Acsf2, Rhob, Serpinb6b, Dtd1, Ddb2, Zfp583, C730034F03Rik, Lrrc1, Spg7, Plin5, Iba57, Nrde2, Cdkl1, Rpp40, Slc25a42, Agpat2, Smim14, H4c8, Marchf3, Decr1, Fam163b,
Gm826, Tsnax, Gpd1, Vps45, Mlip, Rras2, Hexim1, Trim45, Patj, Impa2, Chrna2, Shmt1, Cpt1b, Rab3d, Acot1, Fam185a, Tbccd1, Gdi1, Cat, Scfd2, Kcnip2, Plcd1, Rpain, Dlgap1, Gsto2,
Hsdl2, Tmie, Kif6, Letm2, Acad12, Paqr9, Rbbp9, Vamp5, Hsd17b4, Hibch, Sdhb, Elac1, Cpt2, Sema3a, Gatb, Pcdhgb1, Aplp2, Rfesd, Acsl1, Ccdc90b, Sbk2, Zfp105, Klhdc8a, Vwa8, Cc2d2a,
Cbx7, Bhlhe41, Qtgal, Prps2, Gm12222, Cnppd1, Tcap, Nudt2, Pitpnm3, Cyb5a, Ldhd, Lgals8, Cables1, Drc2, Rftn1, Mlycd, Kcnv2, Rabep2, Hmgcs2, Ccnh, Dync2li1, Gsta1, Gsta4, Hgh1, Pvr,
Exoc3l4, Nme3, Amacr, Bicdl1, Rad50, Rabif, Akap7, Oat, Taf13, Tnfaip2, Hacl1, Prkab1, Kif28, Gm8113, Grcc10, Sertad1, Qng1, Ap2b1, Polr1e, Plekhh1, Pheta1, Gadd45a, Art4, Cacnb2, Ptprn,
Chmp5, Nqo1, Hsd17b11, Dctn6, RP23-389K5.5, Cdk18, Xndc1, Ring1, Taf1a, Dguok, Idh1, Fbp2, Mov10, Ganc, Polr3d, Srpk3, Scd4, Acox1, Dnttip1, Phc1, Tac1, Slc25a34, Mettl28, Dbi, Zfp622,
Scp2, P3h4, Nmnat3, Map3k12, Phlda1, Hopx, Plin2, Parp12, Ucp3, Me1, Cep126, Phf24, Agbl3, Scn4b, Ephx2, Fkbp10, Ogt, Abracl, Efnb3, Gchfr, Mcur1, Ehhadh, Sema5b, Nifk, Mttp,
Pygb, Mtus1, A530016L24Rik, Slc5a1, Gm10443, Chkb, Acot2, Fbxo21, Zfand1, Sardh, Sirt5, Fabp3, Rit1, Akr1b1, Akr1b10, Cradd, Acat1, Galnt15, Lyrm2, Cad, Fig4, Egf, Dglucy, Pxmp4, Armc10,
Dnm1, Rab9, Hykk, Tmem82, Dph5, Srebf1, Emp2, Zfas1, Prr3, Sdhaf2, Il15, Slc27a1, Nudt7, C5ar2, Lrp11, Pithd1, Lpcat3, Brat1, Il17re, GM42641, Apmap, Mad2l1bp, Ppcs, Echdc2, Sfrp5,
Hps3, Bcar3, Cpt1a, Carmil3, C2cd5, Pde11a, Etfdh, Lta4h, Rad51d, Rnf181, Atl1, Sybu, Phyh, Hadhb, Dazap2, Gmnn, Thrsp, Kcnq4, Bbs9, Dock8, Gm43802, Txnrd3, Adk, Crot, Sh3bp5
